# TAAR9 knockdown 96h HCC515

Organism: Homo sapiens
Source: Enrichr library L1000 Kinase and GPCR Perturbations
Set type: genes differentially expressed after knockdown, knockout, mutation or overexpression of the named gene
Resource: https://clue.io/

Up-regulated or higher (300):
ABCC3, ABCC9, ACSF2, ADAM22, ADAP1, ADARB2, ADIPOR2, ADRA1A, ALS2CL, ANXA2, AP2A2, AP4E1, APAF1, ARRB1, ASF1B, ATG13, ATP6V0E1, ATXN7L1, AURKC, B3GNT4, BBS7, BCL2L1, BCL3, BPESC1, BRCC3,
BRD8, C3AR1, C5, C9ORF38, CAB39, CANT1, CD151, CDH18, CDKL3, CEP57, CEP63, CEP83, CES1P1, CFAP410, CFAP46, CHAF1A, CHRNA10, CKAP5, CLBA1, CLN6, CNOT8, COBL, COL1A1, COL2A1, CPEB3,
CREBZF, CRTAM, CRTC1, CSNK1D, CSPG5, CTAGE1, CTC1, CTDSPL, CUEDC2, CUL7, CUTC, CXXC1, CYFIP1, CYP2A7P1, DAPK3, DCK, DCLRE1B, DDX18, DEF6, DEFB4A, DGKE, DKFZP547G183, DMP1, DNAAF1, DNAJB12,
DNASE1L2, DNPEP, DUX1, EDA2R, EEF1AKMT2, EIF4EBP2, ELAVL1, EPB41L4A, EPCIP, ERC1, EVC, EYA1, FAM182A, FAM182B, FAM193A, FAM76A, FANCE, FAS, FBXL18, FBXO21, FBXO40, FCGRT, FDFT1, FLAD1, FOXN1,
FRMD8, FUT3, FXR2, GABPA, GDNF, GFI1, GLO1, GMEB1, GMPPB, GOLGA2P5, GPT, GSE1, GUCA1B, H1-10, H2AC17, H2AC18, H2BC15, H3C11, H3C2, H3C8, H4C13, H4C7, HADH, HCRTR1, HDAC6,
HEMK1, HERC2, HLA-DOA, HLCS, HMG20A, HSP90AB1, HSPB1, HYAL2, HYAL4, IFNA7, IK, IKZF1, IL18R1, IL2, ITPA, KAT2A, KCNA1, KERA, KIAA0087, KIAA0232, KIDINS220, KIF26B, KIR2DL5A, KLF6, LDHAL6B,
LIG3, LINC00837, LMO4, LOC100134713, LOC644450, LPL, LRTM1, MAGEA8, MAP1LC3C, MAP2K5, MATN4, MCF2L2, MCM3AP, MCM3AP-AS1, MED28, MFF, MGAT4A, MGC4859, MINDY2, MIOS, MLL4, MMP27, MORC1, MRTFA, MRTO4,
MSH4, MTMR8, MXD1, MYH15, NDST1, NECTIN2, NEO1, NEU2, NEURL1, NEUROD4, NKX2-8, NOP14-AS1, NOP16, NR2C2, NR2F6, NXF3, OCA2, OGFOD2, OLAH, OR11A1, OR3A3, OSM, OVOL2, PADI1, PARVB,
PCDHGA11, PCTP, PEX10, PFKL, PHF3, PIGO, PIK3R3, PIM2, PKD2L2, PLEKHH3, PLLP, PNMA2, POLDIP2, POLM, POLR1F, POLR2F, POT1, POU1F1, POU3F4, PPP2R1A, PRELID3A, PRKD3, PRKRA, PRPS1L1, PRUNE1,
PSG11, PSMD9, PSORS1C1, PVRIG, PVT1, QTRT1, RAB9BP1, RALGDS, RAPGEFL1, RASIP1, RAVER2, RIMS3, ROBO4, RPL6, RPS29, RPS2P45, RRP8, RXFP3, SAMD9, SCRN3, SDHAF3, SELE, SGCE, SH3PXD2A, SIGLEC5,
SLC25A31, SLC43A3, SLC48A1, SLIT1, SMPD1, SNRNP70, SNTG2, SOX10, SPACA1, SPAG6, SPARCL1, SPART, SPN, SRC, STAT5B, SZT2, TBX4, TDP2, TFAM, TFCP2L1, THG1L, TIGD6, TIMM10B, TMBIM4, TMEM248,
TMOD2, TNFRSF4, TNK1, TNN, TRGV5, TRPC5, TSEN2, TTLL5, TTTY15, U2AF1, UBE2M, UNC5C, USP16, USP22, VAV3, WRN, WRNIP1, ZC3H7A, ZFP37, ZFPL1, ZMIZ2, ZNF471, ZNF614, ZNF675, ZNF780B

Down-regulated or lower (300):
AACS, AAK1, ABRAXAS2, ACTR5, ADAMTSL2, ADCY1, ADGRE3, ALPL, AMELY, AMHR2, ANKRD1, AOC3, AP1S2, APC, APOC4, APOOL, ATP7B, ATP8B3, ATPAF2, ATRN, B3GALT2, BEGAIN, BORA, BRD7P3, BRS3,
C10orf88, C3orf36, CAAP1, CACNA1I, CACNB3, CAMK1, CAMK2B, CAMSAP2, CAPZB, CASP4, CCDC102B, CCDC40, CCDC69, CCKAR, CD160, CD44, CDADC1, CDC37L1, CEACAM3, CEP104, CETN1, CHRM2, CKB, CLEC2D, COL3A1,
COLEC10, COLQ, CREM, CRYGC, CTF1, CTPS2, CYP2C19, CYP3A43, CYP7B1, CYSLTR2, DBNDD1, DDX31, DEF8, DERL2, DIAPH1, DLGAP2, DLX4, DNAJC22, DPF3, DRD4, DUSP9, EDA, EEF1E1, EGOT, EIF2B1,
ENOPH1, ENPP4, EPB41L4B, EPO, ERCC5, EXOC7, EYA2, FBXW11, FGF7, FKBP4, FXN, FYCO1, GAD2, GAPDH, GAS8-AS1, GBE1, GCGR, GDF11, GDF15, GFOD3P, GGTLC2, GHRH, GJB4, GLA, GLIPR1,
GNL3L, GPR3, GPR75, GSTCD, GYG2, GZMH, H3C7, HFE, HIF1AN, HLA-A, HLA-C, HLA-E, HOXA3, HPCA, HTN3, IFNA17, IGFBP2, IL3, INVS, IQSEC2, ITGA2, KCNG2, KCNH6, KCNJ14, KCNJ2,
KCNQ2, KCNV1, KIAA0408, KLHL18, KLHL20, KLRC4, KLRD1, KRT32, LIM2, LINC03124, LLPH, LOC100129648, LOC100130741, LOC100131298, LOC100506469, LOC729799, LONRF3, LRIT1, LRP3, LRRC3, MAGED1, MANSC1, MAP6D1, MAP7D1, MAPK8IP2,
MAPKAPK2, MAPKAPK5-AS1, MBD3, MEPE, METAP1, MICAL2, MLXIPL, MRNIP, MS4A5, MYO9A, NAA16, NAA35, NAGLU, NALF2, NCBP3, NDUFB4, NDUFS4, NELL2, NPAP1, NPHS2, NRDE2, NTSR1, NUP54, OCLN, OGG1,
OGN, OR2S2, OR52A1, OSBP, PACS1, PADI4, PARG, PBX2, PCDHB3, PCMT1, PDE6B, PDLIM5, PDX1, PHF20L1, PIDD1, PLEKHB2, PLOD3, PLXNB1, PPARA, PPP1R3D, PPP3CB, PRSS50, PSMA1, PSMD2, PTGDR,
PTGER1, PTPN22, QPCTL, RAB27A, RAB5IF, RAD23A, RADX, RAI14, RAP1A, RERE, RINT1, RND1, RNF11, RNH1, RPL27, RPL41, RPS10, RPS14, RPS4X, RRH, SAA3P, SAFB2, SALL2, SARDH, SAXO6,
SCG2, SCLY, SEC62, SEMA4A, SEMA6D, SERPINB10, SERPINI2, SERTAD2, SFRP4, SH3BGRL3, SIK3, SIRT6, SLC19A4P, SLC25A14, SLC25A37, SLC26A4, SLC35F5, SLC38A12, SLC38A7, SLC49A3, SLC9A6, SLC9A7, SMAD1, SMC5, SNTB2,
SPATA6, SPOUT1, SPRY4, SRP9, STAMBPL1, STEEP1, STK11, SUMO4, SYT5, TAAR2, TAF5, TAP2, TBC1D30, TBL3, TBX2, TCL1A, THOC5, TJP2, TM6SF1, TMEM123, TNFRSF17, TOLLIP, TPTE, TRIM33, TRIM48,
TRMO, TRPA1, TRPC7, TRPM6, TUBB1, TUSC2, UBC, UBE2I, UGGT1, ULK1, UNC45A, UXS1, VEZT, VIM, VPS37C, WDR77, YJU2B, ZBTB43, ZHX3, ZNF195, ZNF322P1, ZNF365, ZNF391, ZNF500, ZNF549
